# BRD-K71303366_-666_MCF7_6.0_h_10.0_um

Organism: Homo sapiens
Source: Harmonizome dataset LINCS L1000 CMAP Signatures of Differentially Expressed Genes for Small Molecules
Set type: small molecule perturbation
Association: gene-small molecule associations by differential expression of gene following small molecule perturbation
Measurement: gene expression by L1000 assay

Increased expression (78):
- MALL (mal, T cell differentiation protein like)
- FN1 (fibronectin 1)
- UBE2L6 (ubiquitin conjugating enzyme E2 L6)
- CNN3 (calponin 3)
- EIF5A (eukaryotic translation initiation factor 5A)
- DNAJC12 (DnaJ heat shock protein family (Hsp40) member C12)
- APLP1 (amyloid beta precursor like protein 1)
- IL32 (interleukin 32)
- COTL1 (coactosin like F-actin binding protein 1)
- PCSK1 (proprotein convertase subtilisin/kexin type 1)
- SYT1 (synaptotagmin 1)
- CGA (glycoprotein hormones, alpha polypeptide)
- CRABP2 (cellular retinoic acid binding protein 2)
- IGF1 (insulin like growth factor 1)
- TPD52L1 (TPD52 like 1)
- PRKACB (protein kinase cAMP-activated catalytic subunit beta)
- KCNK3 (potassium two pore domain channel subfamily K member 3)
- PENK (proenkephalin)
- FOXF1 (forkhead box F1)
- VSIG4 (V-set and immunoglobulin domain containing 4)
- SCGB2A1 (secretoglobin family 2A member 1)
- RNASE4 (ribonuclease A family member 4)
- BDH2 (3-hydroxybutyrate dehydrogenase 2)
- MSN (moesin)
- KRT23 (keratin 23)
- RGS10 (regulator of G protein signaling 10)
- KDELR3 (KDEL endoplasmic reticulum protein retention receptor 3)
- PTX3 (pentraxin 3)
- IER3 (immediate early response 3)
- TNFAIP3 (TNF alpha induced protein 3)
- HERPUD1 (homocysteine inducible ER protein with ubiquitin like domain 1)
- CA12 (carbonic anhydrase 12)
- PTN (pleiotrophin)
- CD163 (CD163 molecule)
- PLIN2 (perilipin 2)
- HOPX (HOP homeobox)
- SPON1 (spondin 1)
- RNASE1 (ribonuclease A family member 1, pancreatic)
- MAN1A1 (mannosidase alpha class 1A member 1)
- HSPA8 (heat shock protein family A (Hsp70) member 8)
- GLRX (glutaredoxin)
- MBNL2 (muscleblind like splicing regulator 2)
- ARHGEF2 (Rho/Rac guanine nucleotide exchange factor 2)
- PRSS8 (serine protease 8)
- SORBS1 (sorbin and SH3 domain containing 1)
- BTN3A3 (butyrophilin subfamily 3 member A3)
- CHRDL1 (chordin like 1)
- DCN (decorin)
- HOXB7 (homeobox B7)
- TMEM45A (transmembrane protein 45A)
- MAP7 (microtubule associated protein 7)
- SCNN1A (sodium channel epithelial 1 subunit alpha)
- PRAME (PRAME nuclear receptor transcriptional regulator)
- DDIT4 (DNA damage inducible transcript 4)
- PLD3 (phospholipase D family member 3)
- HMOX1 (heme oxygenase 1)
- PAPSS2 (3'-phosphoadenosine 5'-phosphosulfate synthase 2)
- TMSB15A (thymosin beta 15A)
- LAPTM5 (lysosomal protein transmembrane 5)
- RHOB (ras homolog family member B)
- IGFBP2 (insulin like growth factor binding protein 2)
- TRIM2 (tripartite motif containing 2)
- MAOB (monoamine oxidase B)
- GRIA2 (glutamate ionotropic receptor AMPA type subunit 2)
- 1060P11.3
- MSX1 (msh homeobox 1)
- GDF15 (growth differentiation factor 15)
- TSC22D3 (TSC22 domain family member 3)
- NUCB2 (nucleobindin 2)
- ENO2 (enolase 2)
- SCG2 (secretogranin II)
- TPSAB1 (tryptase alpha/beta 1)
- LMO3 (LIM domain only 3)
- CAMK2N1 (calcium/calmodulin dependent protein kinase II inhibitor 1)
- SAT1 (spermidine/spermine N1-acetyltransferase 1)
- IGFBP5 (insulin like growth factor binding protein 5)
- CLCN3 (Cl-/H+ antiporter 3)
- MLLT11 (MLLT11 transcription factor 7 cofactor)

Decreased expression (37):
RRP12, RALGDS, SIK1, GOLGA8B, KLF4, PLXNA1, STUB1, PBX3, NUP153, PTGER4, PIK3R1, HOMER3, CXCL13, ATF5, PDGFA, SLC5A3, ABCA1, RRS1, DDX21, GUSBP11, TNPO1, POSTN, THBD, IARS2, FST,
ACD, JAG1, IGL, IRS2, GOLGA8A, MMP12, ASPN, CCNB1, WT1, ZCCHC2, UBR7, CTSG
